# Caffeine-93 mg/kg in Water-Rat-Heart-5d

Organism: Rattus norvegicus
Source: Enrichr library DrugMatrix
Set type: genes differentially expressed in rat or human cells and tissues after a compound
Resource: https://ntp.niehs.nih.gov/drugmatrix/

Up-regulated or higher (298):
Abhd8, Acaa2, Acad8, Acadvl, Acvrl1, Adora3, Adprhl1, Afg3l2, Auh, Alpk3, Amfr, Anapc11, Ankmy2, Ankrd46, Apln, Araf, Arhgap8, Arid2, Arl2bp, Asb8, Atp5mc1, Atp5mc3, Atp5mf, Atp5po, Atp6v0b,
Atp6v0e2, Atp6v1f, Baat, Bach1, Bag3, Banf1, Bnip1, Bpgm, Bri3, C1h19orf81, C1qbp, C7h8orf82, Capn15, Ccdc141, Ccdc80, Ccl5, Cd63, Cdc42, Cdv3l1, Cep85, Chchd3, Chst10, Ciapin1, Cidea, Cisd1,
Cisd2, Clns1a, Clp1, Clpx, Cmbl, Col4a5, Cops9, Coq10a, Coq7, Cotl1, Cox10, Cox18, Cox5a, Cox6a2, Cox8b, Cpne3, Csde1, Ctla2a, Cxcl9, Cyb5b, Dapk1, Dclk1, Dcn, Ddc, Ddit4l,
Ddx6, Dlc1, Dmac1, Doc2g, Dsp, Eef1b2, Egln1, Ehd4, Eif3h, Elp2, Etfb, Eva1b, Faap24, Fbxw5, Fh, Fhip2a, Flna, Fmc1, Fos, Foxa3, Fth1, G0s2, Galnt2, Gatad2b, Gda,
Ghdc, Gipc2, Gldc, Glod5, Gpc1, Gpx3, Gtf2b, Hadhb, Hccs, Hmga2, Hopx, Hrg, Hsbp1, Hypk, Idh3g, Igfbp5, Inhbe, Ints13, Isg20l1, Itgb1bp2, Itm2c, Ivd, Jade1, Jagn1, Jam2,
Jtb, Kansl2, Kcna2, Kcnk3, Kcnt1, Kdelr2, Klc1, Klc4, Klf9, Kmo, Kmt2b, Kmt5a, Kti12, Lamp1, Lamtor1, Ldaf1, Ldha, Ldhb, Ldhd, Lgals1, Lmo4, Lmod2, Lrpprc, Ltap1, Mag,
Man1c1, Mat2b, Mcee, Mcrip2, Mdh1, Mdh2, Med1, Mef2a, Mfn2, Mgp, Mlycd, Mmp2, Mpdu1, Mrpl15, Mrpl18, Mrpl27, Mrpl4, Mrpl45, Mrps5, Msl2, Msl3, Msrb1, Mtdh, Naxe, Ndufa10l1,
Ndufa3, Ndufaf8, Ndufb11, Ndufb7, Ndufb8, Ndufs2, Ndufs7, Nedd4, Nek7, Nfkb1, Nlgn2, Nme2, Nnt, Npc2, Nptxr, Nrbp1, Ntmt1, Obscn, Pacc1, Park7, Pcca, Pcmtd2, Pdpk1, Pecr, Penk,
Pgam1, Pitpnm1, Pkp2, Plpp3, Polr2c, Popdc2, Ppa1, Ppfibp1, Ppp1r18, Ppp4r3a, Prdx2, Prph, Psma2, Psma6, Psmc1, Psmd11, Psmd2, Psmd6, Psme1, Ptcd3, Ptp4a3, Pts, Qki, Rabl6, Rai14,
Rbpms, Rfc1, RGD1561181, RGD1564906, Rgs5, Rheb, Rnpep, Rpl32, Rps17, Rps20, Rps3a, Rps8, Rrad, S100a4, Sars1, Sat2, Scn4a, Scn7a, Sdhb, Sdhd, Selenoh, Sert1, Sertad2, Sh3bgr, Slc38a2,
Slc4a1ap, Smad5, Snrpel1, Sod1, Sptbn1, Stard7, Stmp1, Stt3b, Sub1, Sumo3, Tacr1, Tcf4, Tgoln2, Timm17a, Timm21, Tle5, Tmcc2, Tmed9, Tmem256, Tmem50a, Tmem82, Tnf, Tns1, Tpt1, Trak1,
Trnt1, Tsc22d4, Ttn, Txnip, Ube2b, Ube2g2, Ube2r2, Ucp2, Ufsp2, Ugp2, Uqcrh, Urod, Use1, Utp3, Vdac3, Vim, Vps25, Vps51, Xpo7, Ybx1, Ybx3, Zfand6, Zfp219

Down-regulated or lower (301):
Abra, Acadl, Acadm, Acads, Acat1, Acox1, Acsl1, Acta1, Actn2, Adam15, Adamts1, Adi1, Agrn, Akr1b1, Akt1, Akt2, Alas1, Anp32e, Anxa1, Anxa5, Apoo, Arf4, Arf5, Arl8b, Atad1,
Atf3, Atp1b1, Atp1b3, Atp5f1a, Atp5f1c, Atp5f1d, Atp5pb, Babam2, Bckdhb, Bckdk, Bmal1, Bsg, Btbd1, Btg2, Bzw2, Cacna2d1, Canx, Card19, Casq1, Casq2, Cavin1, Cavin3, Ccl6, Ccn2, Ccng1,
Ccni, Cd1d1, Cd36, Cd74, Cdc50a, Cdc5l, Cdkn1a, Ckap5, Ckm, Clic4, Clic5, Clk4, Coa5, Col4a1, Col5a3, Copb2, Cox7a2l, Cox7b, Cpd, Cpt2, Cr1l, Cryab, Cs, Csrp3, Ctbp1,
Cycs, Dab2ip, Decr1, Dffa, Dhrs1, Dhrs7c, Dkk3, Dnaja2, Dot1l, Dram2, Dynll1, Echs1, Efr3a, Egln3, Eif4e, Eif5, Emc10, Esd, Ets1, Ezr, Fabp4, Fam162a, Fblim1, Fbxw11, Fermt2,
Fhl1, Fhl2, Fitm1, Fitm2, Fundc1, G3bp2, Gdi2, Gja1, Gnb1, Gnpat, Grpel1, Gstp1, Gyg1, Habp4, Hadh, Hcfc1r1, Hfe, Hibadh, Hikeshi, Hipk1, Hk1, Hmgn3, Hnrnpf, Hnrnpk, Hprt1,
Hrc, Hsf1, Hspa5, Hspa8, Hspb7, Hspb8, Ibsp, Ifrd1, Immt, Inpp5a, Ints14, Jup, Kgd4, Kiaa1191, Klhl41, Lamb2, Lamtor2, Ldb3, Ldhal1, Lmcd1, LOC120101643, LOC120102456, LOC685548, LOC690109, Lsm5,
Ltbp4, Macrod1, Marchf6, Mfge8, Micos10, Mlip, Mpc1, Mrfap1, Mrpl16, Mrps30, Mrps9, Msmo1, Mtmr6, Mtus1, Myadm, Mybpc3, Myh9, Myl3, Mylk3, Nap1l4, Ndrg4, Ndufb10, Ndufv2, Nfe2l2, Nfib,
Nit2, Nrep, Osbpl9, Pacsin2, Pcsk6, Pde4dip, Pdia3, Pdk1, Pdk4, Pdlim1, Pdlim3, Pdlim4, Pdp1, Pdrg1, Pgap6, Pgk1, Phlda1, Plat, Plcg1, Plec, Pln, Pls3, Pole4, Popdc1, Postn,
Ppm1b, Ppp1cb, Ppp1r3c, Prkar1a, Psma4, Psma5, Tep1, Rab11a, Rab11b, Ramp2, Ran, Rangrf, Rbbp7, Rbm39, Rcan2, Retsat, Rnf10, Rnf7, Rpl10, Rpl10a, Rpl23, Rpl29, Rpl39, Rpl6, Rps11,
Rps19, Rps6, Rpsa, Rrp7a, S100a16, Samm50, Sccpdh, Schip1, Scoc, Scp2, Sdcbp, Sec31a, Selenof, Selenop, Selenow, Sgcb, Shank3, Slain2, Slc12a7, Slc16a1, Slc25a36, Slc2a4, Slc35f5, Smap2, Smim3,
Smim7, Smpd1, Snw1, Snx3, Sod2, Sorbs2, Sparc, Sparcl1, Spink8, Srsf11, Srsf5, Ssbp2, Stmn1, Swi5, Tagln2, Tardbp, Tceal8, Tcp1, Tfam, Tfrc, Timm23, Tjp1, Tmem126a, Tmem65, Tmem80,
Tmod1, Tmpo, Tnfrsf12a, Tnni3, Tnni3k, Tpm1, Tpm4, Tsc22d1, Tsc22d3, Tspan3, Tubb4b, Tubb5, Ube2j2, Ubqln1, Uqcrc2, Usf2, Uso1, Vdac2, Vegfb, Wsb2, Xirp1, Yaf2, Ywhah, Zeb1, Zfp36l1,
Zfp638
